Set: Maps Epigenomic State Lines GSE134459 2
Species: Homo sapiens
Database: Enrichr library RNAseq Automatic GEO Signatures Human
Study: GSE134459
Set type: genes differentially expressed between conditions of a GEO RNA-seq study

Up-regulated or higher (250):
ABCC10, AC004057.1, AC005943.2, AC016739.2, AC092881.1, AC145212.1, ACVRL1, ADAM33, ADRA2A, AL592183.1, ANKZF1, ANO1, ARHGAP40, ASL, ATP2A3, ATP5F1AP2, ATP5F1EP2, ATP6V1C2, B3GALNT1, BAGE2, BCS1L, BLOC1S5-TXNDC5, BORCS5, CAND2, CATSPERT,
CCDC144A, CCDC144CP, CCDC91, CD4, CDK5RAP3, CLDN23, CLIC6, COL8A2, CRABP1, CRYBG1, CST7, CTB-50E14.5, CTC-260F20.3, CTD-2132N18.3, CTD-2134P3.2, CYP2E1, DDTL, DDX11, DDX43, DERL3, DHFRP1, DNAAF11, DNAJA1P2, DOC2GP, DSCR4,
DSCR8, ECHDC2, EIF2S2P4, EIF2S3B, EIF3CL, EIF4A1P10, EIF4A1P4, ENGASE, ENTPD6, ERVMER34-1, ESYT3, FBXL6, FHP1, FOXL2, FRG1DP, FRG1FP, FRG1GP, GAL, GALM, GALNS, GCHFR, GDPD4, GLB1L, GPX3, GPX7,
GRIK4, GSTO2, GTSF1, GZMM, H2BP2, HACD4, HCG4P5, HERC2P2, HOXA7, HOXA9, HSPA9P1, HSPH1, IGHVII-44-2, IRAK3, KCNC1, KCNS1, KIF12, KRR1, LRRC37A, LRRC61, MACROH2A2, MAGEA10, MAGEA4, MAGEA5P, MAP10,
MAT2A, MATCAP1, MED15P1, MED15P6, MED15P7, MKRN3, MMEL1, MRPS36P1, MRPS6, MT1A, MT1F, MT1M, MTCYBP18, MTND2P16, MTND2P28, MTRNR2L3, MTSS1, MX2, MYH1, MYH13, MYH8, MYOZ3, NAALADL1, NAP1L1, NAP1L1P3,
NBPF8, NDN, NF1P10, NF1P11, NF1P6, NF1P7, NME1-NME2, NOS2, NPTX2, NSUN5P1, NYNRIN, OPN1SW, OTOA, P2RY2, PABPC1L, PAGE2, PALMD, PAN2, PARP4P1, PCDHB3, PCDHGA1, PCDHGA12, PCDHGA7, PCDHGA9, PCDHGB1,
PCED1A, PCOLCE, PDE4DIPP4, PEDS1-UBE2V1, PEX5, PHETA2, PHF2P2, PHKG1, PHLDA1, PIGF, PIK3R5, PKD1P1, PKD1P6, PNLDC1, PODNL1, POSTN, POTEG, POTEH, POU6F2, PPIAP22, PPP1R14A, PRRX2, PRSS30P, PSMC1P2, RBM14-RBM4,
RHPN1, RINL, RP11-134F2.7, RP11-140L24.4, RP11-169K16.8, RP11-219A15.1, RP11-234B24.6, RP11-288C17.1, RP11-288E14.2, RP11-347H15.5, RP11-415I12.2, RP11-452D2.2, RP11-468E2.1, RP11-536C10.26, RP11-572P18.1, RP11-691N7.6, RP11-848P1.9, RP6-186E3.1, RPE, RPL23AP42, RPL3P2, RPS2P32, SERPING1, SERPINH1, SFI1,
SH2D4A, SLC17A9, SLC38A11, SLC4A11, SLC66A1LP, SLCO1A2, SPCS2P4, SPPL2B, ST8SIA5, STK11IP, STK24P1, SULT4A1, SUSD1, SYCE1, SYCP2, SYCP2L, SYNGAP1, TAS2R14, TBX15, TBX20, TCEA3, TFR2, THBD, TLR2, TM6SF2,
TMEM220, TMEM63C, TMT1B, TNFRSF10D, TPTE, TRPA1, TSPAN11, TSPYL3, TYK2, USP24P1, USP32P1, USP32P3, VAMP8, XAGE1A, XAGE1B, XXBAC-BCX105D18.9, YARS2, ZBED10P, ZMYM5, ZNF334, ZNF354C, ZNF630, ZNF692, ZNF732, ZNF90

Down-regulated or lower (250):
AC005517.3 AC010970.2 AC024592.12 AC083899.3 AC091654.7 AC109486.1 AC243587.1 ACAD8 ADAP1 AIFM2 ALG1L6P ALG8 ALG9 ALKBH5 AP000769.1 APOBEC3D APOOL ARHGEF9 ARL16 ARL3 ARMC7 ARSD ATP5MG ATRX BCAR3
BLVRB BNIP3P1 BRAP BRD3 BRD4 BTBD7P1 BUD13 C15orf40 CAMK4 CASK CBX2 CCZ1B CDK16 CDK5RAP2 CEP295 CEP57 CEP78 CFAP251 CFAP68 CIZ1 CKS1BP3 CNN3 CNRIP1 CTB-63M22.1 CTSC
CWC15 CWF19L2 CXCL14 DAB2IP DCAKD DCLK2 DDX10 DDX6 DEAF1 DNASE1L1 ECPAS EEF1A1P1 EEF1A1P11 EI24 EID2 EIF3FP3 EMD EOLA2 ETS1 FDX1 FDX1P1 FGF23 FHL3 FTSJ3 GABRP
GAPVD1 GBP1P1 GLE1 GPM6A GTF2B GTF3C5 H3P16 HCCS HDAC6 HEPACAM HHLA1 HIKESHI HMGB1P10 HMGN2P17 HMGN2P3 HMGN2P5 HNRNPA1L3 HSPE1P3 HYLS1 IGBP1 IL1RAPL1 IRAK1 JSRP1 KCNJ3 KDM4D
KLLN LAS1L LRRC69 LRRC8A MARK4 MID1 MIF4GD MSN MT-CYB MT-ND1 MTFMT MTMR2 MUC20 NAAA NACA3P NAP1L1P1 NAPRT NBEAL1 NBPF26 NCAPD3 NDUFA12 NDUFB10 NELFB NFRKB NKAPD1
NLGN3 NOL9 NPIPB4 NSMCE3 NUP214 NUP37 PCGF2 PIN4 PIPSL PKN1 PPIAP3 PPIAP9 PPP2R1B PRAF2 PRELID1P1 PRRG3 PSG2 PSRC1 PUS3 RAB11FIP3 RAB12 RAMACL RANP1 RBBP7 RDX
RFLNB RLIM RNF26 RP11-1035H13.3 RP11-217O12.1 RP11-27I1.4 RP11-312J18.5 RP11-382A20.3 RP11-38O23.4 RP11-641D5.1 RP11-673C5.1 RP11-756A22.7 RP11-761N21.2 RP11-819M15.2 RP2 RP3-347M6.1 RPL10AP2 RPL24P4 RPL35 RPL36A RPL38 RPL39 RPL39P5 RPL3P4 RPL41P2
RPL5 RPL7A RPL9 RPS15P5 RPS25 RPS3A RPS4X RPS4XP22 RPS6KA6 RPS7 RPS7P14 RPS7P4 RPSAP48 RPUSD4 RSF1 RTF1 SALL4 SENP2 SESTD1 SET SGTB SHLD2P3 SIK2 SINHCAFP3 SIRAL1
SLC22A16 SLC25A6 SLC2A8 SLC7A11 SLITRK5 SMS SNRPEP4 SNRPFP1 SPP2 SPTAN1 SPTLC1P1 SRPRA ST3GAL4 STAMBPL1 STT3A TBCEL THYN1 TIMM17B TIMM8B TLK2 TMEM203 TNFSF13B TOR1AIP2 TRAPPC4 TSR2
TSSC2 UBE2R2 UCN UQCRHL USP11 USP9X VCF2 VPS13A VPS26B VPS53 WASHC3 WHAMM ZBTB44 ZC3H4 ZFHX3 ZNF121 ZNF155 ZNF302 ZNF329 ZNF462 ZNF580 ZNF613 ZNF652 ZNF773 ZPR1
